CPC007 HT29 24H-stock4s-72743-10.0
Homo sapiens, Enrichr library LINCS L1000 Chem Pert

Set type: genes differentially expressed after treatment with a drug or compound
Resource: https://clue.io/

Up-regulated or higher (37):
TCOF1, CALCRL, IDUA, PLA2G2E, ATAD2, APRT, ZNHIT6, DDX27, BCL2, IPPK, RGS9, RAB11B, NRG1, KAZN, NRP1, IFT81, TGM3, KNOP1, EFCAB11, ADCY9, ZNF79, ZNF821, MAPKBP1, TCF12, ABR,
ZNF83, IL12A, KLHL27, ZNF783, ATP2A3, ZNF862, ACTL7A, EPAS1, DPF2, PHC1, ZNHIT2, OR10J1

Down-regulated or lower (37):
ACAD8 AIF1 AKAP13 AOX1 ARAP2 ARMH3 ATP2B1 ATRAID BAHCC1 BCL7A BHLHE40 CCHCR1 CD6 CDC14B CHD3 COL5A1 COMT COPZ2 CORO1A DSP EED ELK4 FAM149B1 FSHR FXYD7
GDI2 GRN ILK MIR9-1HG PRDX2 RAD9A SH3BP5 SOX11 SPAG7 STMN1 ZNF451 ZNF79
